# N6022

Organism: Homo sapiens
Source: Enrichr library Proteomics Drug Atlas 2023
Set type: proteins whose abundance changes after treatment with a compound
Resource: https://www.nature.com/articles/s41587-022-01539-0

Up-regulated or higher (146):
- TTLL4 (tubulin tyrosine ligase like 4)
- TMEM184A (transmembrane protein 184A)
- SETDB2 (SET domain bifurcated histone lysine methyltransferase 2)
- TAF9B (TATA-box binding protein associated factor 9b)
- TGFB1I1 (transforming growth factor beta 1 induced transcript 1)
- FBXW8 (F-box and WD repeat domain containing 8)
- ACP6 (acid phosphatase 6, lysophosphatidic)
- ZBTB44 (zinc finger and BTB domain containing 44)
- TOR1AIP2 (torsin 1A interacting protein 2)
- NCBP2AS2 (NCBP2 antisense 2 (head to head))
- MT1F (metallothionein 1F)
- BEND7 (BEN domain containing 7)
- SLC23A2 (solute carrier family 23 member 2)
- STX1A (syntaxin 1A)
- LRFN1 (leucine rich repeat and fibronectin type III domain containing 1)
- ABHD3 (abhydrolase domain containing 3, phospholipase)
- GRID1 (glutamate ionotropic receptor delta type subunit 1)
- SLC27A3 (solute carrier family 27 member 3)
- SLC41A2 (solute carrier family 41 member 2)
- NKD2 (NKD inhibitor of Wnt signaling pathway 2)
- PLEKHA8 (pleckstrin homology domain containing A8)
- CREG1 (cellular repressor of E1A stimulated genes 1)
- OTC (ornithine transcarbamylase)
- ADGRF1 (adhesion G protein-coupled receptor F1)
- ZNF33A (zinc finger protein 33A)
- EPHA1 (EPH receptor A1)
- ATP9A (ATPase phospholipid transporting 9A)
- P4HA1 (prolyl 4-hydroxylase subunit alpha 1)
- PER1 (period circadian regulator 1)
- GAPDH (glyceraldehyde-3-phosphate dehydrogenase)
- GPRC5B (G protein-coupled receptor class C group 5 member B)
- CCNG1 (cyclin G1)
- ABHD5 (abhydrolase domain containing 5, lysophosphatidic acid acyltransferase)
- TBC1D7 (TBC1 domain family member 7)
- PLEKHG6 (pleckstrin homology and RhoGEF domain containing G6)
- CFD (complement factor D)
- LRRC8B (leucine rich repeat containing 8 VRAC subunit B)
- SET (SET nuclear proto-oncogene)
- ST3GAL4 (ST3 beta-galactoside alpha-2,3-sialyltransferase 4)
- SEPTIN4 (septin 4)
- GSKIP (GSK3B interacting protein)
- ZNF451 (zinc finger protein 451)
- PDIK1L (PDLIM1 interacting kinase 1 like)
- SLC1A3 (solute carrier family 1 member 3)
- RPL26 (ribosomal protein L26)
- PIGW (phosphatidylinositol glycan anchor biosynthesis class W)
- PROSER1 (proline and serine rich 1)
- LZTS1 (leucine zipper tumor suppressor 1)
- FUBP1 (far upstream element binding protein 1)
- FAAP24 (FA core complex associated protein 24)
- HYLS1 (HYLS1 centriolar and ciliogenesis associated)
- SLC16A3 (solute carrier family 16 member 3)
- CALD1 (caldesmon 1)
- TUBAL3 (tubulin alpha like 3)
- PLK4 (polo like kinase 4)
- HIPK3 (homeodomain interacting protein kinase 3)
- SP110 (SP110 nuclear body protein)
- GSE1 (Gse1 coiled-coil protein)
- LIN7C (lin-7 cell polarity scaffold C)
- PMS2 (PMS1 homolog 2, mismatch repair system component)
- AUNIP (aurora kinase A and ninein interacting protein)
- NOTCH3 (notch receptor 3)
- CILP2 (cartilage intermediate layer protein 2)
- SLC6A6 (solute carrier family 6 member 6)
- JUND (JunD proto-oncogene, AP-1 transcription factor subunit)
- RNF141 (ring finger protein 141)
- IGFN1 (immunoglobulin like and fibronectin type III domain containing 1)
- NAV2 (neuron navigator 2)
- DIPK1A (divergent protein kinase domain 1A)
- USP53 (ubiquitin specific peptidase 53)
- RNPEPL1 (arginyl aminopeptidase like 1)
- VASN (vasorin)
- SF1 (splicing factor 1)
- ZC3H14 (zinc finger CCCH-type containing 14)
- ST6GALNAC4 (ST6 N-acetylgalactosaminide alpha-2,6-sialyltransferase 4)
- RARA (retinoic acid receptor alpha)
- N4BP3 (NEDD4 binding protein 3)
- SEMA6B (semaphorin 6B)
- RNF4 (ring finger protein 4)
- SLC25A28 (solute carrier family 25 member 28)
- SOX12 (SRY-box transcription factor 12)
- SERAC1 (serine active site containing 1)
- CRIM1 (cysteine rich transmembrane BMP regulator 1)
- EIF2AK3 (eukaryotic translation initiation factor 2 alpha kinase 3)
- ADGRL1 (adhesion G protein-coupled receptor L1)
- DAB2 (DAB adaptor protein 2)
- EIF5A2 (eukaryotic translation initiation factor 5A2)
- GREB1L (GREB1 like retinoic acid receptor coactivator)
- MIEF1 (mitochondrial elongation factor 1)
- HOXB8 (homeobox B8)
- TMEM175 (transmembrane protein 175)
- GSTO2 (glutathione S-transferase omega 2)
- ZNF761 (zinc finger protein 761)
- RAB27B (RAB27B, member RAS oncogene family)
- GPANK1 (G-patch domain and ankyrin repeats 1)
- FBXW5 (F-box and WD repeat domain containing 5)
- DEF8 (differentially expressed in FDCP 8 homolog)
- HSD11B2 (hydroxysteroid 11-beta dehydrogenase 2)
- TBC1D14 (TBC1 domain family member 14)
- GAS6 (growth arrest specific 6)
- KLHDC10 (kelch domain containing 10)
- SUMO2 (small ubiquitin like modifier 2)
- JOSD1 (Josephin domain containing 1)
- ANTXR1 (ANTXR cell adhesion molecule 1)
- TP73 (tumor protein p73)
- PPP1R35 (protein phosphatase 1 regulatory subunit 35)
- ABAT (4-aminobutyrate aminotransferase)
- TRIM14 (tripartite motif containing 14)
- AP5S1 (adaptor related protein complex 5 subunit sigma 1)
- CCDC57 (coiled-coil domain containing 57)
- SFXN5 (sideroflexin 5)
- TOMM7 (translocase of outer mitochondrial membrane 7)
- SCAND1 (SCAN domain containing 1)
- CLIC6 (CLIC family member 6)
- FRK (fyn related Src family tyrosine kinase)
- SMTN (smoothelin)
- PPTC7 (protein phosphatase targeting COQ7)
- TFR2 (transferrin receptor 2)
- HAS3 (hyaluronan synthase 3)
- LIPT1 (lipoyltransferase 1)
- IL6ST (interleukin 6 cytokine family signal transducer)
- SGCB (sarcoglycan beta)
- VIM (vimentin)
- CRELD1 (CRELD disulfide isomerase 1)
- MINDY4 (MINDY lysine 48 deubiquitinase 4)
- PRDM4 (PR/SET domain 4)
- GEMIN2 (gem nuclear organelle associated protein 2)
- SLC30A6 (solute carrier family 30 member 6)
- RFLNB (refilin B)
- EPB41L1 (erythrocyte membrane protein band 4.1 like 1)
- MADD (MAP kinase activating death domain)
- CEP104 (centrosomal protein 104)
- CDKN1B (cyclin dependent kinase inhibitor 1B)
- SLC5A3 (solute carrier family 5 member 3)
- ANKRD13C (ankyrin repeat domain 13C)
- FAN1 (FANCD2 and FANCI associated nuclease 1)
- HSPA1L (heat shock protein family A (Hsp70) member 1 like)
- SH3BGRL2 (SH3 domain binding glutamate rich protein like 2)
- EVA1C (eva-1 homolog C)
- PSMB9 (proteasome 20S subunit beta 9)
- DUS4L (dihydrouridine synthase 4 like)
- MTRF1 (mitochondrial translation release factor 1)
- TCIRG1 (T cell immune regulator 1, ATPase H+ transporting V0 subunit a3)
- PRSS8 (serine protease 8)
- CKM (creatine kinase, M-type)
- ARL14EPL (ARF like GTPase 14 effector protein like)

Down-regulated or lower (146):
- EEF1AKMT4-ECE2 (EEF1AKMT4-ECE2 readthrough)
- ZWINT (ZW10 interacting kinetochore protein)
- LYPLA2 (lysophospholipase 2)
- UBQLN1 (ubiquilin 1)
- DALRD3 (DALR anticodon binding domain containing 3)
- GLRX (glutaredoxin)
- BBS1 (Bardet-Biedl syndrome 1)
- RASSF1 (Ras association domain family member 1)
- KPTN (kaptin, actin binding protein)
- RNF114 (ring finger protein 114)
- SLC25A36 (solute carrier family 25 member 36)
- COX10 (cytochrome c oxidase assembly factor heme A:farnesyltransferase COX10)
- CEP152 (centrosomal protein 152)
- RASSF8 (Ras association domain family member 8)
- PDE7A (phosphodiesterase 7A)
- HNF4A (hepatocyte nuclear factor 4 alpha)
- BRF2 (BRF2 general transcription factor IIIB subunit)
- IFT70A (intraflagellar transport 70A)
- ZBTB3 (zinc finger and BTB domain containing 3)
- MTPN (myotrophin)
- BRD10 (bromodomain containing 10)
- CHSY3 (chondroitin sulfate synthase 3)
- BPTF (bromodomain PHD finger transcription factor)
- COMMD1 (copper metabolism domain containing 1)
- DMGDH (dimethylglycine dehydrogenase)
- KDELR2 (KDEL endoplasmic reticulum protein retention receptor 2)
- ZNF600 (zinc finger protein 600)
- BRK1 (BRICK1 subunit of SCAR/WAVE actin nucleating complex)
- FBXO31 (F-box protein 31)
- KLF4 (KLF transcription factor 4)
- MFSD8 (major facilitator superfamily domain containing 8)
- RNF7 (ring finger protein 7)
- ZNRD2 (zinc ribbon domain containing 2)
- NQO2 (N-ribosyldihydronicotinamide:quinone dehydrogenase 2)
- NENF (neudesin neurotrophic factor)
- STK16 (serine/threonine kinase 16)
- PPP2R3C (protein phosphatase 2 regulatory subunit B''gamma)
- RPE (ribulose-5-phosphate-3-epimerase)
- CISD3 (CDGSH iron sulfur domain 3)
- PBLD (phenazine biosynthesis like protein domain containing)
- RALGAPA2 (Ral GTPase activating protein catalytic subunit alpha 2)
- YBX3 (Y-box binding protein 3)
- SPPL3 (signal peptide peptidase like 3)
- SOCS7 (suppressor of cytokine signaling 7)
- NTSR1 (neurotensin receptor 1)
- MSRB2 (methionine sulfoxide reductase B2)
- RAD54L (RAD54 like)
- S100A11 (S100 calcium binding protein A11)
- CMC4 (C-X9-C motif containing 4)
- PAXX (PAXX non-homologous end joining factor)
- S100A14 (S100 calcium binding protein A14)
- TESC (tescalcin)
- ZNRF2 (zinc and ring finger 2)
- MED22 (mediator complex subunit 22)
- MISP3 (MISP family member 3)
- PCSK5 (proprotein convertase subtilisin/kexin type 5)
- SPIN4 (spindlin family member 4)
- DYSF (dysferlin)
- RPGR (retinitis pigmentosa GTPase regulator)
- CIAO2B (cytosolic iron-sulfur assembly component 2B)
- GABPB1 (GA binding protein transcription factor subunit beta 1)
- VSIG10 (V-set and immunoglobulin domain containing 10)
- ENDOV (endonuclease V)
- ABHD4 (abhydrolase domain containing 4, N-acyl phospholipase B)
- TLE1 (TLE family member 1, transcriptional corepressor)
- FZD7 (frizzled class receptor 7)
- EPC1 (enhancer of polycomb 1)
- ALG14 (ALG14 UDP-N-acetylglucosaminyltransferase subunit)
- SELENOI (selenoprotein I)
- ZDHHC12 (zDHHC palmitoyltransferase 12)
- RFNG (RFNG O-fucosylpeptide 3-beta-N-acetylglucosaminyltransferase)
- FBLIM1 (filamin binding LIM protein 1)
- CPTP (ceramide-1-phosphate transfer protein)
- LGALS1 (galectin 1)
- PIP5K1C (phosphatidylinositol-4-phosphate 5-kinase type 1 gamma)
- QPCTL (glutaminyl-peptide cyclotransferase like)
- SLC25A23 (solute carrier family 25 member 23)
- TNIP2 (TNFAIP3 interacting protein 2)
- ARSB (arylsulfatase B)
- GUCD1 (guanylyl cyclase domain containing 1)
- TMEM51 (transmembrane protein 51)
- ANKRD39 (ankyrin repeat domain 39)
- WIPI1 (WD repeat domain, phosphoinositide interacting 1)
- ALG3 (ALG3 alpha-1,3- mannosyltransferase)
- ROS1 (ROS proto-oncogene 1, receptor tyrosine kinase)
- DCTPP1 (dCTP pyrophosphatase 1)
- TOMM5 (translocase of outer mitochondrial membrane 5)
- PFN2 (profilin 2)
- RTN2 (reticulon 2)
- MAGEA2 (MAGE family member A2)
- GTF3C6 (general transcription factor IIIC subunit 6)
- FN1 (fibronectin 1)
- MCFD2 (multiple coagulation factor deficiency 2, ER cargo receptor complex subunit)
- PDE2A (phosphodiesterase 2A)
- XTBD1 (XRN2 binding domain containing 1)
- PTPN18 (protein tyrosine phosphatase non-receptor type 18)
- TLR3 (toll like receptor 3)
- MTSS2 (MTSS I-BAR domain containing 2)
- TMEM39B (transmembrane protein 39B)
- TNNC2 (troponin C2, fast skeletal type)
- TRPT1 (tRNA phosphotransferase 1)
- KMT5C (lysine methyltransferase 5C)
- ITGB1BP1 (integrin subunit beta 1 binding protein 1)
- NUCB2 (nucleobindin 2)
- E2F8 (E2F transcription factor 8)
- TBC1D12 (TBC1 domain family member 12)
- FAM171A2 (family with sequence similarity 171 member A2)
- ZBTB5 (zinc finger and BTB domain containing 5)
- TSTD1 (thiosulfate sulfurtransferase like domain containing 1)
- RNASET2 (ribonuclease T2)
- ODF2L (outer dense fiber of sperm tails 2 like)
- MED12L (mediator complex subunit 12L)
- FBXL8 (F-box and leucine rich repeat protein 8)
- FAM133A (family with sequence similarity 133 member A)
- LENG1 (leukocyte receptor cluster member 1)
- CAMKMT (calmodulin-lysine N-methyltransferase)
- COX19 (cytochrome c oxidase assembly factor COX19)
- ICOSLG (inducible T cell costimulator ligand)
- CNTLN (centlein)
- MYO18B (myosin XVIIIB)
- MIB2 (MIB E3 ubiquitin protein ligase 2)
- TBC1D8 (TBC1 domain family member 8)
- CBX7 (chromobox 7)
- FLYWCH1 (FLYWCH-type zinc finger 1)
- TRAF3IP2 (TRAF3 interacting protein 2)
- HTD2 (hydroxyacyl-thioester dehydratase type 2)
- STARD3NL (STARD3 N-terminal like)
- SLC43A2 (solute carrier family 43 member 2)
- KIF3C (kinesin family member 3C)
- MEX3A (mex-3 RNA binding family member A)
- IFI35 (interferon induced protein 35)
- YAF2 (YY1 associated factor 2)
- MYCBP (MYC binding protein)
- TLE5 (TLE family member 5, transcriptional modulator)
- ZNF92 (zinc finger protein 92)
- OGG1 (8-oxoguanine DNA glycosylase)
- ZNF175 (zinc finger protein 175)
- HAUS7 (HAUS augmin like complex subunit 7)
- ZFP36L1 (ZFP36 like 1 zinc finger CCCH-type)
- ZBTB1 (zinc finger and BTB domain containing 1)
- LSM10 (LSM10, U7 small nuclear RNA associated)
- BDP1 (BDP1 general transcription factor IIIB subunit)
- SETD5 (SET domain containing 5)
- MDM4 (MDM4 regulator of p53)
- MVB12B (multivesicular body subunit 12B)
- TAF4B (TATA-box binding protein associated factor 4b)
